Organism: Homo sapiens
Source: Harmonizome dataset LINCS L1000 CMAP Chemical Perturbation Consensus Signatures
Set type: small molecule perturbation
Association: gene-small molecule associations by differential expression of gene following small molecule perturbation
Measurement: gene expression by L1000 assay

Increased expression (11):
- RPS4Y1 (ribosomal protein S4 Y-linked 1)
- PRKY (protein kinase Y-linked (pseudogene))
- ACAT2 (acetyl-CoA acetyltransferase 2)
- MYCT1 (MYC target 1)
- CPLX2 (complexin 2)
- USP9Y (ubiquitin specific peptidase 9 Y-linked)
- EIF1AY (eukaryotic translation initiation factor 1A Y-linked)
- SLC7A10 (solute carrier family 7 member 10)
- KCNJ2 (potassium inwardly rectifying channel subfamily J member 2)
- TRAPPC6A (trafficking protein particle complex subunit 6A)
- TTTY15 (testis expressed transcript, Y-linked 15)

Decreased expression (12):
UBQLN2, XIC, STUB1, SMC1A, DFFA, EGR1, HMG20B, HS2ST1, TXNDC9, COL4A5, CD2AP, LINC00574

Gene list: tetraethylenepentamine
